JAG1_OE_GDS3571_40_human_endometrial stromal cells
Homo sapiens, Harmonizome dataset GEO Signatures of Differentially Expressed Genes for Gene Perturbations

Study: GDS3571
Link: http://www.ncbi.nlm.nih.gov/geo/query/acc.cgi?acc=GDS3571
Set type: gene perturbation
Association: gene-gene associations by differential expression of gene A following perturbation of gene B
Measurement: gene expression by microarray

Increased expression (215):
ACOT12 ADGB AFAP1L2 AGBL5 AKAP3 ANKRD65 APOL2 ARHGEF7-AS2 ASZ1 ATP4A ATXN7L3B BTF3P11 C19orf33 C7 CAGE1 CALD1 CALHM4 CALML6 CASP2 CC2D1B CDH8 CDK13 CDKN2B CEP97 CERK
CLCA1 CLP1 CNTN1 COL5A3 CPNE4 CSTF3-DT CTNNA2 CTSC CUTA CXCL3 DELEC1 DNAJB6 DND1 DSCR8 EBF1 EDNRA EFCAB6 EIF1AY EIF3L ENC1 ESRG FAM13C FAM238C FAT3 FBXL22
FBXO15 FBXO7 FCGR1A FLJ31945 FLJ34521 FOXS1 FXYD4 GARIN2 GBX2 GNL2 GPATCH4 GUCY1A2 GUCY1B1 HBM HES4 HEYL HMGB4 HPS3 HSPE1 ID4 IFNLR1 IFT70B IL17B IMMP1L INE1
ISOC1 JAG1 KCND2 KCNE4 KCNMB4 KIAA0040 KIAA0087 KPTN KRTAP4-11 KRTAP4-3 KRTAP8-1 KSR2 LINC00355 LINC00572 LINC00664 LINC00895 LOC100294362 LOC100505774 LOC100507630 LOC101926928 LOC101926996 LOC101927196 LOC101928417 LOC101929719 LOC157562
LOC219690 LOC283737 LOC285819 LOC401134 LOC643733 LOC644135 LOC728690 LOC729732 LOC729866 LPA LYSMD1 MASP2 MED30 MEGF6 MMP26 MSRB2 MTRF1 MXI1 MYH11 NCOR2 NDFIP1 NGF NID2 NIT1 NOS3
NR1D2 NRSN2 OBP2A OLFM2 OLFML2B OOSP2 OR1D2 P2RY12 P2RY14 PAG1 PAN3 PAWR PHC1 PITPNB PLN PLPPR4 POU6F2 PPP1R14A PRDM16-DT PRKCQ PRPF38A PSMD10 PSMD13 PSPN PTGES
PTRH2 RAB39B RAD17 RAG2 RBFADN RGS10 RHCE RHOXF1 RIDA RPL36A RPS20 RRAGA RTL8C RXFP2 S100A3 S1PR1 SAA3P SCARA5 SDC2 SEC61A2 SECISBP2 SELENOT SIX6 SLC12A8 SLC47A2
SLC4A7 SLC60A2 SMARCD3 SOWAHA SPATA2L SPO11 SPPL2C SSH2 ST13 STK32B SUMO4 SYT3 TAF5L TCAM1P TEX36 TFF1 TLR3 TMEM201 TMEM37 TRIM17 TRMT11 TRPM5 UBE4B UFSP1 UQCRC1
VPS29 WDR45 YDJC YWHAZ ZDHHC14 ZDHHC7 ZIC5 ZNF157 ZNF29P ZNF526 ZNF620 ZNF705G ZNF99 ZNRD2-DT ZSWIM6

Decreased expression (255):
AAR2, ABCG2, ABHD11, ADAM10, ALDH1A1, ALKBH6, ANO3, AP2A2, APCDD1L, ARCN1, ARHGEF12, ATG16L1, ATP1A3, BDKRB1, BDKRB2, BTBD18, C1QTNF2, C2CD4A, CA14, CALHM6, CAMSAP1, CAPZA3, CASC23, CBLL2, CBLN1,
CCDC83, CCIN, CCL2, CD164, CD8A, CDCA8, CDPF1, CDSN, CHODL, CHST11, CIMAP1D, CLCA3P, CNOT10, COL8A2, COLQ, CP, CPO, CRTAM, CST1, CST6, CTCFL, CTF1, CUL4A, CYP51A1-AS1, DDX43,
DENND3, DENND4A, DEPDC1-AS1, DEXI, DIABLO, DOK1, DOK5, DSEL, DUSP4, DYDC2, E2F3, EDIL3, ELOVL7, ENTHD1, EXOC8, EXOSC1, FAM114A2, FAM184B, FEM1B, FGF19, FGF5, FGF7P3, FHOD3, FIBIN, FLJ44896,
FTO, GABBR2, GAFA3, GIP, GLT1D1, GPBP1L1, GPC3, GPR160, GPRC5C, GRK3, GSX2, GTF2H1, H1-9P, H4C6, HBD, HCRTR1, HECTD3, HELLS, HIPK1-AS1, HK2, HOMEZ, HOXA2, HS3ST3B1, HSF4, IFNA1,
IL17RA, IQCF5, JPX, KLF16, KLK11, KPNA3, KRT33A, KRT85, KRTAP1-3, LBX1-AS1, LHCGR, LIMS3, LIN28A, LINC00102, LINC00358, LINC00558, LINC00559, LINC00667, LINC00996, LINC01007, LINC01018, LINC01208, LNCAROD, LOC100127972, LOC100130654,
LOC100131662, LOC100132025, LOC100288181, LOC100288860, LOC101927123, LOC101927305, LOC101927310, LOC101927314, LOC101927641, LOC101927934, LOC101928012, LOC101928140, LOC101928191, LOC101928273, LOC101928809, LOC101929478, LOC101929607, LOC101929690, LOC283270, LOC284379, LOC400590, LOC442028, LOC57399, LOC646870, LOC646934,
LRTOMT, LXN, MAGEB6, MAMLD1, MAP6, MEOX1, MICAL2, MIR3663HG, MME, MMP20, MRPL44, MRPL47, MRPS27, MT1H, MT1HL1, MT1X, MT2A, NADK2-AS1, NEFL, NEK7, NLRC3, NLRP2, NOCT, NXPH1, OAZ1,
OGFOD2, OR6W1P, OSR1, OTUB1, PBLD, PC, PCNX2, PHEX, PIK3CA, PKIG, PLCB4, PLEKHA4, PLVAP, PNLIP, POLR2H, POU1F1, PPBP, PPFIA1, PPIA, PRELID2, PRKRA, PRO2949, PSMD14, PYM1, QKI,
RPL8, RPS21, RRS1-DT, RUNDC3A, SCGB2A2, SDC4, SDHC, SEMA3E, SH3GL2, SHISA3, SHKBP1, SHMT1, SHOX, SLC16A4, SLC26A4-AS1, SLC35F4, SLC68A1, SLC6A1, SLC9A3-OT1, SLITRK1, SMC1B, SMKR1, SMNP, SNHG17, SNX33,
SOX1-OT, SPINT2, SPIRE2, SPTBN5, SYCP2L, SYT4, TARDBP, TBX18, TEC, TEX13A, TFPI2, TGFB1, TIMM21, TMEM39A, TNFRSF1B, TP53BP2, TRAPPC3L, TRAV12-2, TRPC5, TTC29, TXLNB, TXNDC8, UBE2DNL, UBE2J1, VWDE,
XPO6, ZFYVE1, ZNF12, ZNF783, ZNF79
